Silenced gene: SMARCAD1
Species: Homo sapiens
Database: CM4AI KOLF21J CRISPRi Gene Perturbation Atlas, Harmonizome

Up-regulated genes (219):
GFRA3, CLRN1, FOLR1, GNRHR, PIGR, MEIOSIN, IL22RA1, SHCBP1L, CCDC27, TMEM50A, MED6, KRTAP5-2, TF, NANOS3, SRSF7, PYHIN1, BSND, CD48, PIGO, IL27, PHF6, SYT15, GRAP, SACS, ASPA,
PTPRH, ZNF420, PLA1A, KCNJ15, GPLD1, ZNF708, RFPL2, SASH3, MRPL13, C15orf62, DNAJC13, FKBP3, MED13L, H4C14, SLC45A2, SAG, MUC7, PLA2G2C, PRODH2, MAP2K3, NRN1, CSF1R, POTEI, ZNF556, BIRC3,
MCM3AP, ANGPTL6, CCN1, REELD1, AOC1, PAX2, GPR158, NFIA, IRGM, TMEM151B, MISP, EPHX4, ODF2L, C1orf162, OOSP3, DEPP1, CTRC, SPATA46, GPR151, WNT8B, KIF20B, KLHDC10, CAMK2A, WDR31, GOLGA4,
NMT2, C1QTNF9B, UPK1B, ZAR1, CYP2F1, P2RX2, GDF7, CXCL1, RBP2, PBDC1, NECTIN4, PHOSPHO1, PIGZ, MR1, C8orf90, ENY2, FGF7, PCDHGA12, TMEM33, ADH6, C1QTNF12, SNAPC4, CREB1, VMO1, TBC1D3L,
C6orf58, ANKRD33, JRKL, SLCO2B1, FAM161A, NR1H4, TAS2R5, TAF9B, HHEX, CYP2E1, CD8B, CLIC3, GIPC3, CD38, CALR3, ASPM, AFM, COX4I1, LRRC24, DCAF16, VCX3B, SPI1, TGFBR1, ZNF652, GLT6D1,
H4C12, YBX1, MPP4, SMIM32, AP4E1, MOXD1, TMEM132A, GOLGA6L7, LBHD2, SPINT3, LORICRIN, RBBP8NL, ADIPOQ, ZIC4, LRRK2, RTP3, CHAC1, MLANA, LRRC19, MRLN, TM4SF20, GLIPR1L2, GCSAML, KCND3, LAIR1,
RPL3L, OLIG3, CFHR3, ANP32E, ADAD2, SDHAF4, ZNRF1, KCNJ5, OPN5, ABCC11, APBB3, IL5RA, OPRL1, MUC20, ATP1A4, SLC35E1, AGR2, EDAR, LURAP1L, CLEC14A, CHRD, ZNF827, OR8D4, LAMP5, TMEM271,
OR3A1, ARRDC5, SPATA32, ZFAND2A, GOLGA6B, FAM90A1, EED, C6, MEX3C, TEKT1, RAI14, FLAD1, SLC22A9, DGAT2L6, ABHD12, TGM3, LTB4R2, XKR3, CYP26A1, ADAM20, TCHP, QRICH1, BEST3, PCDHGA11, GCKR,
NGB, SEMA7A, IQCF1, CHRDL2, HKDC1, IL10RA, MAST3, RHAG, PIK3R6, CHADL, OOSP1, PMP2, MAL2, CALHM4, P2RY13, APBB1IP, OPTC, CLEC5A, GNG13
